Organism: Homo sapiens
Source: Harmonizome dataset Tahoe Therapeutics Tahoe 100M Perturbation Atlas
Set type: drug perturbation
Association: gene-drug perturbation associations by differential expression of gene following drug perturbation
Measurement: gene expression by RNA-seq

Increased expression (100):
- PDE4D (phosphodiesterase 4D)
- HSPA5 (heat shock protein family A (Hsp70) member 5)
- GAPDH (glyceraldehyde-3-phosphate dehydrogenase)
- ITGB1 (integrin subunit beta 1)
- RTN4 (reticulon 4)
- S100A6 (S100 calcium binding protein A6)
- ERO1A (endoplasmic reticulum oxidoreductase 1 alpha)
- CD55 (CD55 molecule (Cromer blood group))
- ZFAND3 (zinc finger AN1-type containing 3)
- SCD (stearoyl-CoA desaturase)
- GARS1 (glycyl-tRNA synthetase 1)
- SLC38A2 (solute carrier family 38 member 2)
- AHNAK (AHNAK nucleoprotein)
- NFAT5 (nuclear factor of activated T cells 5)
- JMJD1C (jumonji domain containing 1C)
- COG5 (component of oligomeric golgi complex 5)
- VCL (vinculin)
- EGFR (epidermal growth factor receptor)
- STAT1 (signal transducer and activator of transcription 1)
- NCEH1 (neutral cholesterol ester hydrolase 1)
- TJP1 (tight junction protein 1)
- TPT1 (tumor protein, translationally-controlled 1)
- NFE2L2 (NFE2 like bZIP transcription factor 2)
- NAMPT (nicotinamide phosphoribosyltransferase)
- DSCAM (DS cell adhesion molecule)
- EML4 (EMAP like 4)
- IFI16 (interferon gamma inducible protein 16)
- TXNRD1 (thioredoxin reductase 1)
- PNISR (PNN interacting serine and arginine rich protein)
- ZBTB20 (zinc finger and BTB domain containing 20)
- METTL15 (methyltransferase 15, mitochondrial 12S rRNA N4-cytidine)
- ERC2 (ELKS/RAB6-interacting/CAST family member 2)
- ATP9B (ATPase phospholipid transporting 9B)
- PUM2 (pumilio RNA binding family member 2)
- SLC7A11 (solute carrier family 7 member 11)
- TBC1D5 (TBC1 domain family member 5)
- NCKAP1 (NCK associated protein 1)
- TM4SF1 (transmembrane 4 L six family member 1)
- MINDY2 (MINDY lysine 48 deubiquitinase 2)
- BCAS3 (BCAS3 microtubule associated cell migration factor)
- ZNF292 (zinc finger protein 292)
- ARL15 (ARF like GTPase 15)
- ROCK1 (Rho associated coiled-coil containing protein kinase 1)
- NBAS (NBAS subunit of NRZ tethering complex)
- B2M (beta-2-microglobulin)
- RAB27B (RAB27B, member RAS oncogene family)
- VMP1 (vacuole membrane protein 1)
- NF1 (neurofibromin 1)
- PRELID2 (PRELI domain containing 2)
- PYGB (glycogen phosphorylase B)
- IARS1 (isoleucyl-tRNA synthetase 1)
- OLA1 (Obg like ATPase 1)
- ADNP (activity dependent neuroprotector homeobox)
- ACTG1 (actin gamma 1)
- RPS29 (ribosomal protein S29)
- MAPK8 (mitogen-activated protein kinase 8)
- RPL12 (ribosomal protein L12)
- ANKRD10 (ankyrin repeat domain 10)
- NCOR1 (nuclear receptor corepressor 1)
- RHOA (ras homolog family member A)
- FBXO11 (F-box protein 11)
- VPS13B (vacuolar protein sorting 13 homolog B)
- TMEM39A (transmembrane protein 39A)
- MAP3K14 (mitogen-activated protein kinase kinase kinase 14)
- TNPO1 (transportin 1)
- PPP1R9A (protein phosphatase 1 regulatory subunit 9A)
- ZFAND6 (zinc finger AN1-type containing 6)
- RPL26 (ribosomal protein L26)
- MAP3K2 (mitogen-activated protein kinase kinase kinase 2)
- ABHD12 (abhydrolase domain containing 12, lysophospholipase)
- PARP4 (poly(ADP-ribose) polymerase family member 4)
- TMEM41B (transmembrane protein 41B)
- OSMR (oncostatin M receptor)
- S100A10 (S100 calcium binding protein A10)
- PDGFC (platelet derived growth factor C)
- PHF3 (PHD finger protein 3)
- DENND4A (DENN domain containing 4A)
- MNAT1 (MNAT1 component of CDK activating kinase)
- TLK1 (tousled like kinase 1)
- MAP4K5 (mitogen-activated protein kinase kinase kinase kinase 5)
- PLPP3 (phospholipid phosphatase 3)
- ZNF217 (zinc finger protein 217)
- GOLT1B (golgi transport 1B)
- VPS13A (vacuolar protein sorting 13 homolog A)
- MACROD2 (mono-ADP ribosylhydrolase 2)
- ZMYND8 (zinc finger MYND-type containing 8)
- RAB3GAP1 (RAB3 GTPase activating protein catalytic subunit 1)
- BBS9 (Bardet-Biedl syndrome 9)
- VGLL4 (vestigial like family member 4)
- RTN3 (reticulon 3)
- TBL1XR1 (TBL1X/Y related 1)
- PTBP2 (polypyrimidine tract binding protein 2)
- TNKS (tankyrase)
- RICTOR (RPTOR independent companion of MTOR complex 2)
- PPP2R2A (protein phosphatase 2 regulatory subunit Balpha)
- UBR5 (ubiquitin protein ligase E3 component n-recognin 5)
- ARID4B (AT-rich interaction domain 4B)
- RIGI (RNA sensor RIG-I)
- VWA8 (von Willebrand factor A domain containing 8)
- IRF2BP2 (interferon regulatory factor 2 binding protein 2)

Decreased expression (100):
RBMS3, RPL3, PDE4B, EEF2, LDHA, BMP10, CPED1, PABPC1, HSP90AB1, FOXP1, HNRNPA1, GNPDA1, ENO2, B3GALT1, PPP3CA, MKI67, PCBP2, SOX6, EPS8, SRRM2, HDGF, SET, LPP, TOP2A, APLP2,
NAV2, ENO1, CENPF, CAMKMT, CITED2, EFNA5, PPP1R15A, INPP4B, EBNA1BP2, DNAJC5, PTMA, NEBL, EVI5, HSP90AA1, SMC3, PTPRG, ZFP36L1, KIF5B, SDK1, HDLBP, CALR, N4BP2L2, AGAP1, TPM4, MYOF,
PLXNA1, RPL13A, SEMA3A, APP, PRKDC, HDAC9, TCF7L2, SMC4, NPAS2, HNRNPA2B1, UNC13A, HNRNPA3, NFKB2, MTHFD1L, HSPA8, SYNE2, CTIF, HSPD1, CUX1, EIF3A, HNRNPU, DIAPH3, VEGFA, RBPJ, DPYD,
SLC1A3, OBSCN, CAMTA1, HNRNPM, FAT1, RPS4X, PHLDA1, CANX, TTC28, GLI2, TPX2, DOCK1, KPNB1, ZMIZ1, CRPPA, ZCCHC7, TANC2, RPL18A, TPI1, CSDE1, AMOTL2, HSPA9, SPTAN1, ANP32B, FAM13A

Gene list: Ribociclib_SNU-1
Ribociclib perturbation in SNU-1 cell line (Tahoe Therapeutics)
